Organism: Homo sapiens
Source: Enrichr library LINCS L1000 Chem Pert
Set type: genes differentially expressed after treatment with a drug or compound
Resource: https://clue.io/

Up-regulated or higher (202):
ADAMTS1, ADM, AQP9, ARC, ARID5B, ATF3, ATP2B1, AXL, BAG3, BECN1, BEX1, BHLHE40, BNIP3L, BTG1, CCL18, CCN1, CCN2, CCNL1, CD36, CD55, CDKN1A, CEMIP2, CHIC2, CITED2, CKS2,
CRYAB, CTH, CXCL13, CXCL14, CYTH1, DDIT3, DDIT4, DDX17, DKK1, DLX2, DNAJB1, DNAJB2, DNAJB4, DNAJB9, DRC9, DUSP1, DUSP14, DUSP2, DUSP5, EFNB2, EGR1, EGR3, ELL2, EMP1, EMP3,
EPHA2, EZR, FHL1, FHL2, FOS, FOSB, FOSL1, FOSL2, FOXO3, GABARAPL1, GADD45A, GADD45B, GEM, GLRX, GPER1, GPRC5A, H2BC12, HBB, HBEGF, HECA, HGF, HMGCS1, HMOX1, HSPA1A, HSPA6,
HSPA8, HSPD1, HSPH1, ID1, ID2, IDI1, IDS, IER2, IER3, IER5, IFI27, IFI6, IFITM1, IL13RA2, IL6R, INSIG1, ISG15, ITM2C, ITPRID2, JMJD6, JUN, JUNB, JUND, KCMF1, KDM3A,
KDM5A, KDM6B, KDM7A, KHDC4, KLF10, KLF4, KLF6, KLHL24, KRT14, KRT17, KRT6B, LDLR, LIF, MAFF, MAP1LC3B, MAP2K3, MAP3K8, MBNL2, MCL1, MCOLN1, ME1, MIR22HG, MLF1, MMP19, MS4A4A,
MT1M, MXI1, MYC, NFAT5, NOTCH2NLA, NPL, NR4A1, NR4A2, NR4A3, NTRK2, NUP58, OSER1, PALLD, PAPSS2, PCDH9, PELI1, PFKFB3, PHLDA1, PHLDA2, PLAUR, PLK2, PMEPA1, PMP22, PPARG, PPP1R15A,
PTHLH, PTP4A1, PTPN12, PTPRO, RGS1, RGS2, RIT1, RND3, RNMT, S100P, SAT1, SATB2, SERINC1, SERPING1, SERTAD2, SF3B1, SFN, SGK1, SH3BP5, SIK1, SLC20A1, SLC2A3, SLC39A8, SNX11, SPAG9,
SPRED2, STK17A, STX3, TFPI, TGFA, TGIF1, TIMP1, TIPARP, TMEM176B, TNFAIP3, TRIB1, TSC22D2, TSPYL2, TUBB2A, TUFT1, UBXN4, UGCG, UGDH, VEGFA, VIM, WIF1, WSB1, YPEL5, ZFP36, ZFP36L1,
ZMYM2, ZNF274

Down-regulated or lower (85):
- ECHS1 (enoyl-CoA hydratase, short chain 1)
- GYG1 (glycogenin 1)
- CEBPZ (CCAAT enhancer binding protein zeta)
- LOX (lysyl oxidase)
- TMEM223 (transmembrane protein 223)
- C2CD5 (C2 calcium dependent domain containing 5)
- RPS4Y1 (ribosomal protein S4 Y-linked 1)
- MCM3 (minichromosome maintenance complex component 3)
- ALDH1A1 (aldehyde dehydrogenase 1 family member A1)
- TNS3 (tensin 3)
- SACM1L (SAC1 like phosphatidylinositide phosphatase)
- SEPHS1 (selenophosphate synthetase 1)
- MRPL12 (mitochondrial ribosomal protein L12)
- MRPL17 (mitochondrial ribosomal protein L17)
- OXLD1 (oxidoreductase like domain containing 1)
- PLXNB2 (plexin B2)
- APOH (apolipoprotein H)
- PLN (phospholamban)
- EIF5A (eukaryotic translation initiation factor 5A)
- SCNN1A (sodium channel epithelial 1 subunit alpha)
- GOLM1 (golgi membrane protein 1)
- NHERF1 (NHERF family PDZ scaffold protein 1)
- KANK1 (KN motif and ankyrin repeat domains 1)
- ELF3 (E74 like ETS transcription factor 3)
- C3 (complement C3)
- KLHL9 (kelch like family member 9)
- RIOX1 (ribosomal oxygenase 1)
- NUP85 (nucleoporin 85)
- SPDEF (SAM pointed domain containing ETS transcription factor)
- XBP1 (X-box binding protein 1)
- CCNF (cyclin F)
- ADO (2-aminoethanethiol dioxygenase)
- ZFPM2 (zinc finger protein, FOG family member 2)
- GPRC5B (G protein-coupled receptor class C group 5 member B)
- PVALB (parvalbumin)
- PTP4A3 (protein tyrosine phosphatase 4A3)
- PTGS2 (prostaglandin-endoperoxide synthase 2)
- TIMM9 (translocase of inner mitochondrial membrane 9)
- DAPK1 (death associated protein kinase 1)
- ABCD3 (ATP binding cassette subfamily D member 3)
- TACSTD2 (tumor associated calcium signal transducer 2)
- BHLHE41 (basic helix-loop-helix family member e41)
- MRPS7 (mitochondrial ribosomal protein S7)
- APOB (apolipoprotein B)
- FGFR3 (fibroblast growth factor receptor 3)
- IDH2 (isocitrate dehydrogenase (NADP(+)) 2)
- CA12 (carbonic anhydrase 12)
- MRPS16 (mitochondrial ribosomal protein S16)
- MUC16 (mucin 16, cell surface associated)
- IDO1 (indoleamine 2,3-dioxygenase 1)
- PRKDC (protein kinase, DNA-activated, catalytic subunit)
- ERLIN2 (ER lipid raft associated 2)
- TOP2A (DNA topoisomerase II alpha)
- LGALS3BP (galectin 3 binding protein)
- FBLN1 (fibulin 1)
- PBX1 (PBX homeobox 1)
- KIF20A (kinesin family member 20A)
- SPON1 (spondin 1)
- ALDH3B2 (aldehyde dehydrogenase 3 family member B2)
- CYC1 (cytochrome c1)
- STOML2 (stomatin like 2)
- MGST2 (microsomal glutathione S-transferase 2)
- PRODH (proline dehydrogenase 1)
- NEB (nebulin)
- ERMP1 (endoplasmic reticulum metallopeptidase 1)
- MTG1 (mitochondrial ribosome associated GTPase 1)
- LRIG1 (leucine rich repeats and immunoglobulin like domains 1)
- RNPEP (arginyl aminopeptidase)
- S100A9 (S100 calcium binding protein A9)
- CCNA2 (cyclin A2)
- RRS1 (regulator of ribosome synthesis 1)
- LRRC47 (leucine rich repeat containing 47)
- AKAP1 (A-kinase anchoring protein 1)
- DPYSL3 (dihydropyrimidinase like 3)
- CSGALNACT1 (chondroitin sulfate N-acetylgalactosaminyltransferase 1)
- LAMB1 (laminin subunit beta 1)
- COX11 (cytochrome c oxidase copper chaperone COX11)
- COL8A2 (collagen type VIII alpha 2 chain)
- DES (desmin)
- PTGS1 (prostaglandin-endoperoxide synthase 1)
- VTCN1 (V-set domain containing T cell activation inhibitor 1)
- IMP3 (IMP U3 small nucleolar ribonucleoprotein 3)
- PRKCD (protein kinase C delta)
- RRP1B (ribosomal RNA processing 1B)
- PEG10 (paternally expressed 10)

Gene set: LJP005 SKBR3 24H-withaferin-a-3.33
